Liver RNA M45 Module (Darkorange2) PMID26900923
Homo sapiens, Enrichr library HDSigDB Human 2021

Study: PMID:26900923
Set type: gene signatures collected for Huntington's disease research
Resource: https://www.hdinhd.org/

Genes (92):
- MAP3K13 (mitogen-activated protein kinase kinase kinase 13)
- VPS36 (vacuolar protein sorting 36 homolog)
- PTCD3 (pentatricopeptide repeat domain 3)
- ENTPD4 (ectonucleoside triphosphate diphosphohydrolase 4)
- ACOT11 (acyl-CoA thioesterase 11)
- NBR1 (NBR1 autophagy cargo receptor)
- CUX1 (cut like homeobox 1)
- ZDHHC21 (zDHHC palmitoyltransferase 21)
- TASP1 (taspase 1)
- CYB5D2 (cytochrome b5 domain containing 2)
- TBCD (tubulin folding cofactor D)
- BRCC3 (BRCA1/BRCA2-containing complex subunit 3)
- PDXDC1 (pyridoxal dependent decarboxylase domain containing 1)
- NFS1 (NFS1 cysteine desulfurase)
- AP4B1 (adaptor related protein complex 4 subunit beta 1)
- SEC16B (SEC16 homolog B, endoplasmic reticulum export factor)
- AKR1C3 (aldo-keto reductase family 1 member C3)
- ACY3 (aminoacylase 3)
- NSUN3 (NOP2/Sun RNA methyltransferase 3)
- UGT3A2 (UDP glycosyltransferase family 3 member A2)
- PDXDC2P (pyridoxal dependent decarboxylase domain containing 2, pseudogene)
- UBE2E1 (ubiquitin conjugating enzyme E2 E1)
- SLC22A3 (solute carrier family 22 member 3)
- EPRS1 (glutamyl-prolyl-tRNA synthetase 1)
- NBAS (NBAS subunit of NRZ tethering complex)
- AADAT (aminoadipate aminotransferase)
- DPY19L3 (dpy-19 like C-mannosyltransferase 3)
- SLC25A15 (solute carrier family 25 member 15)
- MPZL3 (myelin protein zero like 3)
- KMO (kynurenine 3-monooxygenase)
- PEX1 (peroxisomal biogenesis factor 1)
- PUS10 (pseudouridine synthase 10)
- DARS2 (aspartyl-tRNA synthetase 2, mitochondrial)
- EI24 (EI24 autophagy associated transmembrane protein)
- FBXO36 (F-box protein 36)
- TM9SF4 (transmembrane 9 superfamily member 4)
- AFG3L1P (AFG3 like matrix AAA peptidase subunit 1, pseudogene)
- FAM81A (family with sequence similarity 81 member A)
- ACSS3 (acyl-CoA synthetase short chain family member 3)
- WDR36 (WD repeat domain 36)
- GFM2 (GTP dependent ribosome recycling factor mitochondrial GFM2)
- METTL8 (methyltransferase 8, tRNA N3-cytidine)
- CYB5R4 (cytochrome b5 reductase 4)
- AKR1C4 (aldo-keto reductase family 1 member C4)
- OXR1 (oxidation resistance 1)
- COG4 (component of oligomeric golgi complex 4)
- KATNAL1 (katanin catalytic subunit A1 like 1)
- SEC14L4 (SEC14 like lipid binding 4)
- PVT1 (Pvt1 oncogene)
- FASTKD2 (FASTK mitochondrial RNA regulator 2)
- KDM1B (lysine demethylase 1B)
- ODR4 (odr-4 GPCR localization factor homolog)
- SMYD1 (SET and MYND domain containing 1)
- DHRS1 (dehydrogenase/reductase 1)
- TAFA5 (TAFA chemokine like family member 5)
- RNGTT (RNA guanylyltransferase and 5'-phosphatase)
- MRPS5 (mitochondrial ribosomal protein S5)
- OXNAD1 (oxidoreductase NAD binding domain containing 1)
- SCRN3 (secernin 3)
- IFT172 (intraflagellar transport 172)
- ALDH1A1 (aldehyde dehydrogenase 1 family member A1)
- AKR1C2 (aldo-keto reductase family 1 member C2)
- UGT3A1 (UDP glycosyltransferase family 3 member A1)
- SRR (serine racemase)
- CILK1 (ciliogenesis associated kinase 1)
- UBE4A (ubiquitination factor E4A)
- SACM1L (SAC1 like phosphatidylinositide phosphatase)
- KIF13A (kinesin family member 13A)
- SSPOP (SCO-spondin, pseudogene)
- ZMPSTE24 (zinc metallopeptidase STE24)
- FAM185A (family with sequence similarity 185 member A)
- PHF6 (PHD finger protein 6)
- BZW1 (basic leucine zipper and W2 domains 1)
- PMPCA (peptidase, mitochondrial processing subunit alpha)
- YME1L1 (YME1 like 1 ATPase)
- SLC9D1 (solute carrier family 9 member D1)
- IPO8 (importin 8)
- DDO (D-aspartate oxidase)
- DTX3L (deltex E3 ubiquitin ligase 3L)
- AKR1C1 (aldo-keto reductase family 1 member C1)
- PAFAH1B1 (platelet activating factor acetylhydrolase 1b regulatory subunit 1)
- CES2 (carboxylesterase 2)
- PAIP2B (poly(A) binding protein interacting protein 2B)
- SNAP23 (synaptosome associated protein 23)
- PAFAH2 (platelet activating factor acetylhydrolase 2)
- RHBDD1 (rhomboid domain containing 1)
- TRMT10A (tRNA methyltransferase 10A)
- PGAP2 (post-GPI attachment to proteins 2)
- HSD17B12 (hydroxysteroid 17-beta dehydrogenase 12)
- PHKB (phosphorylase kinase regulatory subunit beta)
- GALK2 (galactokinase 2)
- HPS5 (HPS5 biogenesis of lysosomal organelles complex 2 subunit 2)
